# CPC006 HCC15 6H-mln4924-11.1

Organism: Homo sapiens
Source: Enrichr library LINCS L1000 Chem Pert
Set type: genes differentially expressed after treatment with a drug or compound
Resource: https://clue.io/

Up-regulated or higher (121):
- TXNRD1 (thioredoxin reductase 1)
- MCTP1 (multiple C2 and transmembrane domain containing 1)
- PRKX (protein kinase cAMP-dependent X-linked catalytic subunit)
- KDM4A (lysine demethylase 4A)
- HTR3A (5-hydroxytryptamine receptor 3A)
- IFT122 (intraflagellar transport 122)
- FBXO9 (F-box protein 9)
- ZXDB (zinc finger X-linked duplicated B)
- PKLR (pyruvate kinase L/R)
- RELB (RELB proto-oncogene, NF-kB subunit)
- HUNK (hormonally up-regulated Neu-associated kinase)
- ZNF335 (zinc finger protein 335)
- KPNB1 (karyopherin subunit beta 1)
- IMPG1 (interphotoreceptor matrix proteoglycan 1)
- PPIA (peptidylprolyl isomerase A)
- SASH3 (SAM and SH3 domain containing 3)
- HMBS (hydroxymethylbilane synthase)
- IL16 (interleukin 16)
- PTPRC (protein tyrosine phosphatase receptor type C)
- PRPF18 (pre-mRNA processing factor 18)
- ITGA2 (integrin subunit alpha 2)
- XK (X-linked Kx blood group antigen, Kell and VPS13A binding protein)
- MARS1 (methionyl-tRNA synthetase 1)
- JMJD7 (jumonji domain containing 7)
- DECR2 (2,4-dienoyl-CoA reductase 2)
- PMS2P5 (PMS1 homolog 2, mismatch repair system component pseudogene 5)
- IGHM (immunoglobulin heavy constant mu)
- ITGA4 (integrin subunit alpha 4)
- CAPRIN1 (cell cycle associated protein 1)
- AOX1 (aldehyde oxidase 1)
- FBXO7 (F-box protein 7)
- GJB3 (gap junction protein beta 3)
- ENSA (endosulfine alpha)
- PSORS1C2 (psoriasis susceptibility 1 candidate 2)
- JAG2 (jagged canonical Notch ligand 2)
- NRXN3 (neurexin 3)
- PIP4K2A (phosphatidylinositol-5-phosphate 4-kinase type 2 alpha)
- CLU (clusterin)
- OR7A5 (olfactory receptor family 7 subfamily A member 5)
- LRPAP1 (LDL receptor related protein associated protein 1)
- MPP3 (MAGUK p55 scaffold protein 3)
- CTSE (cathepsin E)
- CEP68 (centrosomal protein 68)
- AKAP13 (A-kinase anchoring protein 13)
- RAD50 (RAD50 double strand break repair protein)
- NR0B2 (nuclear receptor subfamily 0 group B member 2)
- APOOL (apolipoprotein O like)
- CYP2E1 (cytochrome P450 family 2 subfamily E member 1)
- PPFIBP2 (PPFIB scaffold protein 2)
- ATN1 (atrophin 1)
- MEAK7 (MTOR associated protein MEAK7)
- KDM3A (lysine demethylase 3A)
- CD4 (CD4 molecule)
- PGGT1B (protein geranylgeranyltransferase type I subunit beta)
- PPP1R14B (protein phosphatase 1 regulatory inhibitor subunit 14B)
- PGAM1 (phosphoglycerate mutase 1)
- SLCO5A1 (solute carrier organic anion transporter family member 5A1)
- LARP4 (La ribonucleoprotein 4)
- RREB1 (ras responsive element binding protein 1)
- TCTN1 (tectonic family member 1)
- ARSD (arylsulfatase D)
- ANK1 (ankyrin 1)
- ITPR1 (inositol 1,4,5-trisphosphate receptor type 1)
- TAPBPL (TAP binding protein like)
- STK38 (serine/threonine kinase 38)
- MDN1 (midasin AAA ATPase 1)
- RPS6KB1 (ribosomal protein S6 kinase B1)
- ASRGL1 (asparaginase and isoaspartyl peptidase 1)
- ZKSCAN5 (zinc finger with KRAB and SCAN domains 5)
- ZWILCH (zwilch kinetochore protein)
- INO80B (INO80 complex subunit B)
- KCNK5 (potassium two pore domain channel subfamily K member 5)
- MAP2K2 (mitogen-activated protein kinase kinase 2)
- TRPM3 (transient receptor potential cation channel subfamily M member 3)
- NPEPL1 (aminopeptidase like 1)
- FSD1 (fibronectin type III and SPRY domain containing 1)
- HACL2 (2-hydroxyacyl-CoA lyase 2)
- IFNA14 (interferon alpha 14)
- HUS1 (HUS1 checkpoint clamp component)
- OSBPL7 (oxysterol binding protein like 7)
- ZNF10 (zinc finger protein 10)
- OCEL1 (occludin/ELL domain containing 1)
- FOXM1 (forkhead box M1)
- NR0B1 (nuclear receptor subfamily 0 group B member 1)
- WASHC3 (WASH complex subunit 3)
- CCDC91 (coiled-coil domain containing 91)
- REEP4 (receptor accessory protein 4)
- TG (thyroglobulin)
- KCND3 (potassium voltage-gated channel subfamily D member 3)
- MEIS3P1 (Meis homeobox 3 pseudogene 1)
- NCR3 (natural cytotoxicity triggering receptor 3)
- WNT7A (Wnt family member 7A)
- PUS7L (pseudouridine synthase 7 like)
- SOS2 (SOS Ras/Rho guanine nucleotide exchange factor 2)
- YME1L1 (YME1 like 1 ATPase)
- LSM14A (LSM14A mRNA processing body assembly factor)
- TCF12 (transcription factor 12)
- ZXDC (ZXD family zinc finger C)
- PLPBP (pyridoxal phosphate binding protein)
- TM6SF1 (transmembrane 6 superfamily member 1)
- MRM2 (mitochondrial rRNA methyltransferase 2)
- NRXN2 (neurexin 2)
- TM4SF1 (transmembrane 4 L six family member 1)
- GSAP (gamma-secretase activating protein)
- CDH3 (cadherin 3)
- PIP (prolactin induced protein)
- NBR1 (NBR1 autophagy cargo receptor)
- DBI (diazepam binding inhibitor, acyl-CoA binding protein)
- ZNF365 (zinc finger protein 365)
- GJD2 (gap junction protein delta 2)
- NR4A3 (nuclear receptor subfamily 4 group A member 3)
- MIA2 (MIA SH3 domain ER export factor 2)
- SLC27A3 (solute carrier family 27 member 3)
- ZWINT (ZW10 interacting kinetochore protein)
- OR10J1 (olfactory receptor family 10 subfamily J member 1)
- MTMR7 (myotubularin related protein 7)
- UCP3 (uncoupling protein 3)
- CTSL (cathepsin L)
- ACD (ACD shelterin complex subunit and telomerase recruitment factor)
- TMEM38B (transmembrane protein 38B)
- HNRNPA3 (heterogeneous nuclear ribonucleoprotein A3)

Down-regulated or lower (50):
ACYP2 ADGRB1 ADM AKR1C1 APOC4 AQP1 ARHGAP35 ARID5B ASAP3 ASGR2 ATF4 ATPAF2 BAHD1 BTC CACNA1I CALU CAPRIN1 CASP10 CCL19 CENPM CHRNG CIB2 CLDN7 CPNE6 CSNK2A1
CSPG4 DCAF8 DHRS2 DNAJC4 DOK4 DSP ESRP2 ESS2 GREM2 GUCY1B1 HADHB HCG4B HEMK1 OXA1L PRB1 PSMG1 RAE1 TFDP1 USP14 ZNF839 ZNF91 ZSCAN12 ZSCAN16 ZYX ZZEF1
